Organism: Homo sapiens
Source: Harmonizome dataset Tahoe Therapeutics Tahoe 100M Perturbation Atlas
Set type: drug perturbation
Association: gene-drug perturbation associations by differential expression of gene following drug perturbation
Measurement: gene expression by RNA-seq

Increased expression (100):
- KRT18 (keratin 18)
- EMP1 (epithelial membrane protein 1)
- MAML2 (mastermind like transcriptional coactivator 2)
- NPSR1 (neuropeptide S receptor 1)
- HSP90AA1 (heat shock protein 90 alpha family class A member 1)
- HSP90AB1 (heat shock protein 90 alpha family class B member 1)
- FTH1 (ferritin heavy chain 1)
- MYH9 (myosin heavy chain 9)
- EZR (ezrin)
- ANXA1 (annexin A1)
- MBNL2 (muscleblind like splicing regulator 2)
- AGAP1 (ArfGAP with GTPase domain, ankyrin repeat and PH domain 1)
- EIF4A2 (eukaryotic translation initiation factor 4A2)
- VEGFA (vascular endothelial growth factor A)
- EEF2 (eukaryotic translation elongation factor 2)
- PLEC (plectin)
- TPT1 (tumor protein, translationally-controlled 1)
- RPS6 (ribosomal protein S6)
- APLP2 (amyloid beta precursor like protein 2)
- DSPP (dentin sialophosphoprotein)
- PPP1R15A (protein phosphatase 1 regulatory subunit 15A)
- DSTN (destrin, actin depolymerizing factor)
- PTMA (prothymosin alpha)
- TAF15 (TATA-box binding protein associated factor 15)
- MBNL1 (muscleblind like splicing regulator 1)
- ANKRD11 (ankyrin repeat domain 11)
- INTS6 (integrator complex subunit 6)
- PDLIM5 (PDZ and LIM domain 5)
- AHNAK (AHNAK nucleoprotein)
- LPP (LIM domain containing preferred translocation partner in lipoma)
- IMMP2L (inner mitochondrial membrane peptidase subunit 2)
- FLNB (filamin B)
- SLC2A1 (solute carrier family 2 member 1)
- POF1B (POF1B actin binding protein)
- AGR3 (anterior gradient 3, protein disulphide isomerase family member)
- SPTAN1 (spectrin alpha, non-erythrocytic 1)
- ZSWIM6 (zinc finger SWIM-type containing 6)
- HLA-B (major histocompatibility complex, class I, B)
- DNAJA1 (DnaJ heat shock protein family (Hsp40) member A1)
- PABPC1 (poly(A) binding protein cytoplasmic 1)
- GOLGA4 (golgin A4)
- YWHAZ (tyrosine 3-monooxygenase/tryptophan 5-monooxygenase activation protein zeta)
- ATF7IP2 (activating transcription factor 7 interacting protein 2)
- RPS12 (ribosomal protein S12)
- CYP3A5 (cytochrome P450 family 3 subfamily A member 5)
- HNRNPA2B1 (heterogeneous nuclear ribonucleoprotein A2/B1)
- VMP1 (vacuole membrane protein 1)
- ATP1B1 (ATPase Na+/K+ transporting subunit beta 1)
- KLHL29 (kelch like family member 29)
- FNDC3B (fibronectin type III domain containing 3B)
- HSPA8 (heat shock protein family A (Hsp70) member 8)
- EEPD1 (endonuclease/exonuclease/phosphatase family domain containing 1)
- C6orf132 (chromosome 6 open reading frame 132)
- AREG (amphiregulin)
- TES (testin LIM domain protein)
- LCN2 (lipocalin 2)
- EGLN3 (egl-9 family hypoxia inducible factor 3)
- SLCO1B3-SLCO1B7 (SLCO1B3-SLCO1B7 readthrough)
- VCL (vinculin)
- HNRNPA1 (heterogeneous nuclear ribonucleoprotein A1)
- BCL2L1 (BCL2 like 1)
- GRB10 (growth factor receptor bound protein 10)
- RPS4X (ribosomal protein S4 X-linked)
- KLF5 (KLF transcription factor 5)
- TRPS1 (transcriptional repressor GATA binding 1)
- CDK6 (cyclin dependent kinase 6)
- DOCK5 (dedicator of cytokinesis 5)
- SFTPA2 (surfactant protein A2)
- HSPD1 (heat shock protein family D (Hsp60) member 1)
- CATSPERB (catsper channel auxiliary subunit beta)
- HSPA9 (heat shock protein family A (Hsp70) member 9)
- EIF3A (eukaryotic translation initiation factor 3 subunit A)
- UBASH3B (ubiquitin associated and SH3 domain containing B)
- IFRD1 (interferon related developmental regulator 1)
- PHF3 (PHD finger protein 3)
- FNIP1 (folliculin interacting protein 1)
- SLC20A2 (solute carrier family 20 member 2)
- RPL19 (ribosomal protein L19)
- ITGB4 (integrin subunit beta 4)
- SETD5 (SET domain containing 5)
- SLC38A2 (solute carrier family 38 member 2)
- RAD51B (RAD51 paralog B)
- ZKSCAN1 (zinc finger with KRAB and SCAN domains 1)
- HLA-A (major histocompatibility complex, class I, A)
- SMC1A (structural maintenance of chromosomes 1A)
- LRRFIP1 (LRR binding FLII interacting protein 1)
- EXOC4 (exocyst complex component 4)
- FOSB (FosB proto-oncogene, AP-1 transcription factor subunit)
- BTBD9 (BTB domain containing 9)
- ESYT2 (extended synaptotagmin 2)
- TPM3 (tropomyosin 3)
- PPP6R3 (protein phosphatase 6 regulatory subunit 3)
- RPL11 (ribosomal protein L11)
- FOS (Fos proto-oncogene, AP-1 transcription factor subunit)
- LAMB3 (laminin subunit beta 3)
- TNIK (TRAF2 and NCK interacting kinase)
- ANXA2 (annexin A2)
- ATP1A4 (ATPase Na+/K+ transporting subunit alpha 4)
- ATRX (ATRX chromatin remodeler)
- BACE2 (beta-secretase 2)

Decreased expression (100):
- HSP90B1 (heat shock protein 90 beta family member 1)
- HSPA5 (heat shock protein family A (Hsp70) member 5)
- FGFR2 (fibroblast growth factor receptor 2)
- H1-0 (H1.0 linker histone)
- GAPDH (glyceraldehyde-3-phosphate dehydrogenase)
- CEACAM5 (CEA cell adhesion molecule 5)
- AGR2 (anterior gradient 2, protein disulphide isomerase family member)
- CEACAM6 (CEA cell adhesion molecule 6)
- TMC5 (transmembrane channel like 5)
- PRSS3 (serine protease 3)
- CTNNB1 (catenin beta 1)
- S100A6 (S100 calcium binding protein A6)
- PDIA3 (protein disulfide isomerase family A member 3)
- GMDS (GDP-mannose 4,6-dehydratase)
- TAX1BP1 (Tax1 binding protein 1)
- PPDPF (pancreatic progenitor cell differentiation and proliferation factor)
- TMSB10 (thymosin beta 10)
- CD2AP (CD2 associated protein)
- S100A10 (S100 calcium binding protein A10)
- CEMIP (cell migration inducing hyaluronidase 1)
- SCD (stearoyl-CoA desaturase)
- FAT1 (FAT atypical cadherin 1)
- WDR45B (WD repeat domain 45B)
- STK24 (serine/threonine kinase 24)
- MUC17 (mucin 17, cell surface associated)
- GPX2 (glutathione peroxidase 2)
- RRBP1 (ribosome binding protein 1)
- PARP4 (poly(ADP-ribose) polymerase family member 4)
- LMAN1 (lectin, mannose binding 1)
- ASNS (asparagine synthetase (glutamine-hydrolyzing))
- SH3RF1 (SH3 domain containing ring finger 1)
- TMEM45B (transmembrane protein 45B)
- TMEM123 (transmembrane protein 123)
- B4GALT5 (beta-1,4-galactosyltransferase 5)
- SMC4 (structural maintenance of chromosomes 4)
- RAB1A (RAB1A, member RAS oncogene family)
- PHIP (PHIP subunit of CUL4-Ring ligase complex)
- MUC13 (mucin 13, cell surface associated)
- MED13 (mediator complex subunit 13)
- SPINT2 (serine peptidase inhibitor, Kunitz type 2)
- TNFRSF21 (TNF receptor superfamily member 21)
- CD55 (CD55 molecule (Cromer blood group))
- ARL6IP1 (ARL6 interacting reticulophagy regulator 1)
- AOPEP (aminopeptidase O (putative))
- IFI27 (interferon alpha inducible protein 27)
- ACTN4 (actinin alpha 4)
- EIF2AK1 (eukaryotic translation initiation factor 2 alpha kinase 1)
- PAN3 (poly(A) specific ribonuclease subunit PAN3)
- CLDN7 (claudin 7)
- SEL1L (SEL1L adaptor subunit of SYVN1 ubiquitin ligase)
- SMURF1 (SMAD specific E3 ubiquitin protein ligase 1)
- EVI5 (ecotropic viral integration site 5)
- ZFAND3 (zinc finger AN1-type containing 3)
- ST14 (ST14 transmembrane serine protease matriptase)
- S100A11 (S100 calcium binding protein A11)
- MTUS1 (microtubule associated scaffold protein 1)
- ALDH3A2 (aldehyde dehydrogenase 3 family member A2)
- H3-3B (H3.3 histone B)
- SERPINB1 (serpin family B member 1)
- ANKIB1 (ankyrin repeat and IBR domain containing 1)
- NFE2L2 (NFE2 like bZIP transcription factor 2)
- PIAS1 (protein inhibitor of activated STAT 1)
- LOC112694756 (uncharaterized LOC112694756)
- UBE3C (ubiquitin protein ligase E3C)
- ECT2 (epithelial cell transforming 2)
- SELENOK (selenoprotein K)
- MTCL1 (microtubule crosslinking factor 1)
- PLS1 (plastin 1)
- NPEPPS (aminopeptidase puromycin sensitive)
- RAB2A (RAB2A, member RAS oncogene family)
- PLEKHA5 (pleckstrin homology domain containing A5)
- ACACA (acetyl-CoA carboxylase alpha)
- MAL2 (mal, T cell differentiation protein 2)
- NEK7 (NIMA related kinase 7)
- TENT5A (terminal nucleotidyltransferase 5A)
- SLC7A11 (solute carrier family 7 member 11)
- GSTP1 (glutathione S-transferase pi 1)
- HMGB1 (high mobility group box 1)
- MGAM2 (maltase-glucoamylase 2 (putative))
- ITFG1 (integrin alpha FG-GAP repeat containing 1)
- CEACAM1 (CEA cell adhesion molecule 1)
- LY6E (lymphocyte antigen 6 family member E)
- RAB14 (RAB14, member RAS oncogene family)
- PHTF2 (putative homeodomain transcription factor 2)
- RPLP1 (ribosomal protein lateral stalk subunit P1)
- RNF43 (ring finger protein 43)
- NAMPT (nicotinamide phosphoribosyltransferase)
- SLC31A1 (solute carrier family 31 member 1)
- UGGT2 (UDP-glucose glycoprotein glucosyltransferase 2)
- CBL (Cbl proto-oncogene)
- ELF3 (E74 like ETS transcription factor 3)
- CASK (calcium/calmodulin dependent serine protein kinase)
- ITM2B (integral membrane protein 2B)
- DLG1 (discs large MAGUK scaffold protein 1)
- RHPN2 (rhophilin Rho GTPase binding protein 2)
- LMTK2 (lemur tail kinase 2)
- RPL28 (ribosomal protein L28)
- DNAJC1 (DnaJ heat shock protein family (Hsp40) member C1)
- RSPRY1 (ring finger and SPRY domain containing 1)
- UBE2V1 (ubiquitin conjugating enzyme E2 V1)

Set: Tirabrutinib (hydrochloride)_KATO III
Tirabrutinib (hydrochloride) perturbation in KATO III cell line (Tahoe Therapeutics)
